Set: CPC006 HA1E 24H-peitc-10.0
Species: Homo sapiens
Database: Enrichr library LINCS L1000 Chem Pert
Set type: genes differentially expressed after treatment with a drug or compound
Resource: https://clue.io/

Up-regulated or higher (83):
CTF1, NBR1, KAZALD1, MELK, ITGA2B, ZNHIT3, CGREF1, HSPH1, CCDC15, KDM4B, SH3BP5, CDK10, CAPZA2, ASGR1, NR0B1, HDAC6, KCNK1, NCR3, IGHM, PTK2B, ATP6V1C1, ZNF821, DAP, LILRB3, BHLHE40,
NR0B2, TCP10L, CGGBP1, PRPF18, HRH1, PMAIP1, BCKDK, POLG2, CREBL2, CDC40, CNMD, ECEL1, NAP1L1, NPPB, ABCA8, MAGOHB, MT1G, LAMA3, MAPRE3, MEIS3P1, DIPK1A, PMEPA1, DDX31, ADAMTS5, ALDH3A1,
LINC01565, INVS, PMM2, EP300, TRAP1, ERBB3, IMPG1, TNFRSF4, BMP7, CA4, NFE2L2, PLPBP, PBX1, KAZN, PGAM1, KIF18B, RBM6, EDA, KRT4, ANK2, CYP1A2, MTMR7, MAP2K2, CCND1, OXSR1,
FUT1, EI24, CDK1, APOE, SYNGR3, NUBP2, DENR, ARHGAP28

Down-regulated or lower (134):
- SPAG7 (sperm associated antigen 7)
- CCL18 (C-C motif chemokine ligand 18)
- DHX9 (DExH-box helicase 9)
- ARFRP1 (ARF related protein 1)
- FLJ42627 (uncharacterized LOC645644)
- AMACR (alpha-methylacyl-CoA racemase)
- NAXD (NAD(P)HX dehydratase)
- CDC23 (cell division cycle 23)
- PECR (peroxisomal trans-2-enoyl-CoA reductase)
- CLTCL1 (clathrin heavy chain like 1)
- GOLGA1 (golgin A1)
- DCAF11 (DDB1 and CUL4 associated factor 11)
- CDC14B (cell division cycle 14B)
- CBFA2T2 (CBFA2/RUNX1 partner transcriptional co-repressor 2)
- CYP1A1 (cytochrome P450 family 1 subfamily A member 1)
- GADD45B (growth arrest and DNA damage inducible beta)
- LOXL3 (lysyl oxidase like 3)
- BRWD1 (bromodomain and WD repeat domain containing 1)
- BCLAF1 (BCL2 associated transcription factor 1)
- FMO2 (flavin containing dimethylaniline monoxygenase 2)
- CTRL (chymotrypsin like)
- WDR83OS (WD repeat domain 83 opposite strand)
- HLA-DRA (major histocompatibility complex, class II, DR alpha)
- COPZ2 (coat protein complex I subunit zeta 2)
- ATG5 (autophagy related 5)
- WNT7A (Wnt family member 7A)
- TMEM230 (transmembrane protein 230)
- NPY (neuropeptide Y)
- GNG11 (G protein subunit gamma 11)
- ETV6 (ETS variant transcription factor 6)
- THAP11 (THAP domain containing 11)
- SPDL1 (spindle apparatus coiled-coil protein 1)
- ARHGAP28 (Rho GTPase activating protein 28)
- CD320 (CD320 molecule)
- TMED10 (transmembrane p24 trafficking protein 10)
- RPA1 (replication protein A1)
- DHDDS (dehydrodolichyl diphosphate synthase subunit)
- ENPP1 (ectonucleotide pyrophosphatase/phosphodiesterase 1)
- CES2 (carboxylesterase 2)
- FGFR1 (fibroblast growth factor receptor 1)
- CSF1 (colony stimulating factor 1)
- REEP4 (receptor accessory protein 4)
- CD7 (CD7 molecule)
- ATF4 (activating transcription factor 4)
- COL6A1 (collagen type VI alpha 1 chain)
- HMGCS1 (3-hydroxy-3-methylglutaryl-CoA synthase 1)
- ADCY9 (adenylate cyclase 9)
- ACADL (acyl-CoA dehydrogenase long chain)
- GMNN (geminin DNA replication inhibitor)
- PCLAF (PCNA clamp associated factor)
- CHD3 (chromodomain helicase DNA binding protein 3)
- AKR1C3 (aldo-keto reductase family 1 member C3)
- ITIH4 (inter-alpha-trypsin inhibitor heavy chain 4)
- NPR2 (natriuretic peptide receptor 2)
- CCDC93 (CCC complex scaffolding subunit CCDC93)
- CCDC92 (coiled-coil domain containing 92)
- POP4 (POP4 ribonuclease P/MRP subunit)
- EDF1 (endothelial differentiation related factor 1)
- IGFBP1 (insulin like growth factor binding protein 1)
- CALR (calreticulin)
- APMAP (adipocyte plasma membrane associated protein)
- DUSP22 (dual specificity phosphatase 22)
- PRCP (prolylcarboxypeptidase)
- DNAH17 (dynein axonemal heavy chain 17)
- ARHGEF16 (Rho guanine nucleotide exchange factor 16)
- KCTD5 (potassium channel tetramerization domain containing 5)
- RREB1 (ras responsive element binding protein 1)
- RENBP (renin binding protein)
- DSP (desmoplakin)
- ALPL (alkaline phosphatase, biomineralization associated)
- AKT1 (AKT serine/threonine kinase 1)
- TIPARP (TCDD inducible poly(ADP-ribose) polymerase)
- CENPN (centromere protein N)
- NOTCH1 (notch receptor 1)
- BIRC2 (baculoviral IAP repeat containing 2)
- NOP14-AS1 (NOP14 antisense RNA 1)
- ITGB5 (integrin subunit beta 5)
- STX1A (syntaxin 1A)
- DNTTIP2 (deoxynucleotidyltransferase terminal interacting protein 2)
- NRP1 (neuropilin 1)
- ADCK2 (aarF domain containing kinase 2)
- CCDC59 (coiled-coil domain containing 59)
- CDKN2D (cyclin dependent kinase inhibitor 2D)
- APC2 (APC regulator of Wnt signaling pathway 2)
- CENPC (centromere protein C)
- XBP1 (X-box binding protein 1)
- GPLD1 (glycosylphosphatidylinositol specific phospholipase D1)
- GAB2 (GRB2 associated binding protein 2)
- DPF2 (double PHD fingers 2)
- CFHR4 (complement factor H related 4)
- TNFRSF11B (TNF receptor superfamily member 11b)
- ERAL1 (Era like 12S mitochondrial rRNA chaperone 1)
- LBR (lamin B receptor)
- ZC3H7B (zinc finger CCCH-type containing 7B)
- HTT (huntingtin)
- BUB1 (BUB1 mitotic checkpoint serine/threonine kinase)
- C14orf93 (chromosome 14 open reading frame 93)
- ELAVL4 (ELAV like RNA binding protein 4)
- PTK2B (protein tyrosine kinase 2 beta)
- DHRS7 (dehydrogenase/reductase 7)
- CA12 (carbonic anhydrase 12)
- CUL9 (cullin 9)
- COA1 (cytochrome c oxidase assembly factor 1)
- CACNG4 (calcium voltage-gated channel auxiliary subunit gamma 4)
- MBNL1 (muscleblind like splicing regulator 1)
- CACNG5 (calcium voltage-gated channel auxiliary subunit gamma 5)
- HNRNPL (heterogeneous nuclear ribonucleoprotein L)
- SHB (SH2 domain containing adaptor protein B)
- ELOC (elongin C)
- ARID5B (AT-rich interaction domain 5B)
- ELK4 (ETS transcription factor ELK4)
- FNDC4 (fibronectin type III domain containing 4)
- WSB2 (WD repeat and SOCS box containing 2)
- SIRT3 (sirtuin 3)
- NPEPL1 (aminopeptidase like 1)
- NAV2 (neuron navigator 2)
- LMF2 (lipase maturation factor 2)
- MNAT1 (MNAT1 component of CDK activating kinase)
- NUP133 (nucleoporin 133)
- EML3 (EMAP like 3)
- ASPH (aspartate beta-hydroxylase)
- BRD3OS (BRD3 opposite strand)
- ASMT (acetylserotonin O-methyltransferase)
- PGGHG (protein-glucosylgalactosylhydroxylysine glucosidase)
- CCZ1 (CCZ1 vacuolar protein trafficking and biogenesis associated)
- DCK (deoxycytidine kinase)
- RFNG (RFNG O-fucosylpeptide 3-beta-N-acetylglucosaminyltransferase)
- CDC14A (cell division cycle 14A)
- GRN (granulin precursor)
- CLCA1 (chloride channel accessory 1)
- FRZB (frizzled related protein)
- AP3D1 (adaptor related protein complex 3 subunit delta 1)
- SLC25A16 (solute carrier family 25 member 16)
- CACNB3 (calcium voltage-gated channel auxiliary subunit beta 3)
